Sunitinib
Homo sapiens, Enrichr library LINCS L1000 Chem Pert Consensus Sigs

Set type: genes differentially expressed after treatment with a drug or compound
Resource: https://maayanlab.cloud/sigcom-lincs/#/Download

Up-regulated or higher (232):
ABCC3 ABCC4 ABHD4 ABHD6 ACACA ACAT2 ACOX2 ACSL1 ADO ALCAM ALDH2 ALDH5A1 ALDH6A1 ALDOB ALOX5 ANXA6 ARG2 ARHGAP29 ASAH1 ASNS ASS1 ATF4 ATP2A2 BASP1 BEX4
BLVRB CACNA1A CBS CCDC92 CCPG1 CD46 CD52 CDC34 CDC42BPA CDIPT CDK14 CEACAM5 CEACAM6 CEBPB CEBPG CEMIP CES2 CFB CFD CHAC1 CITED2 CLGN CLIC4 CNIH4 CNN1
CPE CPT1A CRISP3 CST1 CST3 CSTA CTH CXCL9 CYB5A CYFIP2 CYP51A1 DDIT3 DDIT4 DES DHCR24 DHCR7 DNAJC12 DRAM1 EBP ECH1 ECI1 ECM1 EIF2S2 EIF4EBP1 ERG28
FADS1 FADS2 FAM117A FDFT1 FDPS FHL1 G0S2 GCH1 GCHFR GDF15 GNG11 GOT1 GRB10 GREM1 GSAP GSE1 HACD1 HERPUD1 HMGCR HMGCS1 HNRNPH3 HSD17B6 HSD17B7 HSPA13 IDH1
IDI1 IFRD1 INHBE INSIG1 IRS2 KLHL23 KRCC1 LAMP3 LDLR LPIN1 LSS LTA4H MACF1 MAGI2 MAOA MAP1LC3B ME1 MED13L MEIS1 MID1IP1 MKNK2 MME MOAP1 MSMO1 MTHFD2
MYH10 MYO1D NDUFB1 NEBL NINL NMRK1 NPY1R NQO1 NQO2 NSDHL NTS NUPR1 OGT PAN2 PANK3 PCDH9 PCK2 PDZK1IP1 PGD PHGDH PHYH PIEZO1 PIP5K1B PLN POLR2I
POMZP3 PPM1H PPP1R3C PPP3CA PRDX2 PRKACB PRKD1 PRUNE2 PSAT1 PSPH PYCR1 QPCT QPRT RAB5B RCN1 RDH11 RMND5A RNF187 ROBO1 RPS6KA2 RRS1 RSL24D1 RTN3 S100P SC5D
SCD SCNN1A SEL1L SEL1L3 SEPHS2 SERF2 SHMT2 SIAH2 SLC1A1 SLC1A4 SLC1A5 SLC29A2 SLC2A6 SLC30A1 SLC35E2B SLC38A1 SLC38A2 SLC39A8 SLC3A2 SLC4A4 SLC67A1 SLC6A8 SLC7A1 SLC7A11 SLC7A5
SMPDL3A SORD SQLE SREBF2 STC2 TBC1D16 TCIM TFPI TM7SF2 TMEM135 TMEM97 TPP1 TRAF5 TRIB3 TRIM2 TSC22D3 TSPAN8 TST TUBB2B TUBB6 TXNRD1 UCHL1 VEGFA WASF1 WASHC4
WDR45 WFDC1 WIPI1 XBP1 XPOT YPEL5 ZDHHC11

Down-regulated or lower (248):
A2M, ABCA1, ABHD11, AFP, AGAP1, AIM2, ALDH1A3, ALOX5AP, AMDHD2, ANGPTL4, APOBEC3B, APOBEC3G, APOD, ARHGDIB, BHLHE41, BIRC5, BTG3, BUB1, C3, CADM1, CASP7, CCDC86, CCNB1, CCT4, CD14,
CD320, CD44, CD74, CDC42EP4, CDC45, CDCA4, CDK1, CENPU, CFI, CHI3L1, CITED1, CLEC2B, CP, CRABP1, CROT, CXCL1, CXCL14, CXCL8, CYB5R2, DBF4, DIO2, DIRAS3, DLC1, DLGAP5, DLK1,
DMD, DRC9, DUSP2, DUSP5, EFEMP1, EGR1, EGR2, EGR3, ELP1, EMP1, ENC1, ERAP2, EYA2, F13A1, F2RL1, FABP7, FAM3C, FKBP14, FNDC3B, FOSB, FOSL1, FOXD1, FOXG1, GABRP, GEM,
GINS2, GLA, GLIPR1, GPM6B, GPRC5A, GPX7, HAS2, HEY1, HRH1, HSP90AA1, HSPA6, HSPA8, HSPD1, HSPH1, IER5, IFI16, IGFBP6, IGSF3, IKBKE, IL13RA2, INAVA, ISLR, ITGB1BP1, ITGB4, JMJD6,
JUN, KCTD12, KIF20A, KLF10, KLK5, KPNA2, KRT14, KRT15, KRT17, KRT23, KRT5, KRT7, LAMB3, LAMC2, LAMP5, LAPTM4B, LAPTM5, LGALS3BP, LIF, LIG1, LIMS1, LPXN, LRRC17, LTF, MAD2L1,
MAGEA1, MAGEB2, MAP4K4, MATN2, MCM10, MCM5, MELK, MET, MFAP2, MIA, MKI67, MMP13, MPZL2, MSX1, NCALD, NDRG1, NEDD9, NES, NLRP2, NMB, NT5DC2, NXT2, ORM1, P2RY2, PADI2,
PALMD, PARP2, PBK, PCLAF, PDGFD, PDLIM4, PLAT, PLAU, PLAUR, PLCE1, PLK2, PLOD2, PLTP, PNMA8A, POLE2, POLR1E, PRAME, PRL, PROM1, PSMD12, PSME4, PTHLH, PTN, PUF60, RAB11FIP1,
RASSF1, RBM3, RFC2, RFC3, RGS2, RGS4, RIPK4, RNASE1, ROPN1B, RRM1, RRM2, S100A2, S100A8, S100A9, SCGB1D2, SCGB2A1, SCGB2A2, SDC2, SELENOP, SERPINB5, SERPINE1, SERPINF1, SFN, SFRP1, SFRP4,
SHCBP1, SLC26A2, SLC26A3, SLC5A6, SLIT2, SLPI, SMAGP, SMC2, SMYD2, SMYD3, SOX9, SPARCL1, SPHK1, SPOCK1, SPP1, SRPX, SRPX2, SRSF7, ST14, STK17A, STMN1, STX1A, SUV39H1, TCF4, TEX10,
TFAP2C, TGFBI, THBD, TIAM1, TNC, TNFRSF12A, TNFSF10, TP63, TRAF3IP2, TRIM29, TRIP13, TSPAN7, TTK, VAMP8, VRK1, VTCN1, WWTR1, ZFHX4, ZNF331, ZNF432, ZNF586, ZW10, ZWINT
